flucytosine-6450
Homo sapiens, Harmonizome dataset CMAP Signatures of Differentially Expressed Genes for Small Molecules

Set type: small molecule perturbation
Association: gene-small molecule associations by differential expression of gene following small molecule perturbation
Measurement: gene expression by microarray

Increased expression (98):
- PRKAR2A (protein kinase cAMP-dependent type II regulatory subunit alpha)
- GBP2 (guanylate binding protein 2)
- RAB3IL1 (RAB3A interacting protein like 1)
- ADRB2 (adrenoceptor beta 2)
- CLTC (clathrin heavy chain)
- STAT6 (signal transducer and activator of transcription 6)
- NTRK2 (neurotrophic receptor tyrosine kinase 2)
- CNOT4 (CCR4-NOT transcription complex subunit 4)
- RARRES2 (retinoic acid receptor responder 2)
- SSTR4 (somatostatin receptor 4)
- PPP4R3A (protein phosphatase 4 regulatory subunit 3A)
- ELOVL2 (ELOVL fatty acid elongase 2)
- TRIM21 (tripartite motif containing 21)
- KMT5A (lysine methyltransferase 5A)
- BTF3P11 (basic transcription factor 3 pseudogene 11)
- COPG2IT1 (COPG2 imprinted transcript 1)
- EIF3F (eukaryotic translation initiation factor 3 subunit F)
- SLC4A4 (solute carrier family 4 member 4)
- CYP3A43 (cytochrome P450 family 3 subfamily A member 43)
- KRT17 (keratin 17)
- CALB1 (calbindin 1)
- FRMPD1 (FERM and PDZ domain containing 1)
- TSC22D2 (TSC22 domain family member 2)
- FGF20 (fibroblast growth factor 20)
- SVIL (supervillin)
- TBC1D19 (TBC1 domain family member 19)
- PIGC (phosphatidylinositol glycan anchor biosynthesis class C)
- H2BC15 (H2B clustered histone 15)
- RNF185 (ring finger protein 185)
- LRP2 (LDL receptor related protein 2)
- WHRN (whirlin)
- RAPGEF5 (Rap guanine nucleotide exchange factor 5)
- LRRC23 (leucine rich repeat containing 23)
- TEX14 (testis expressed 14, intercellular bridge forming factor)
- SUGP1 (SURP and G-patch domain containing 1)
- CNN3 (calponin 3)
- SCAPER (S-phase cyclin A associated protein in the ER)
- ATP10B (ATPase phospholipid transporting 10B (putative))
- NOD2 (nucleotide binding oligomerization domain containing 2)
- ZNF227 (zinc finger protein 227)
- EFEMP2 (EGF-like fibulin extracellular matrix protein 2)
- PRKAR1B (protein kinase cAMP-dependent type I regulatory subunit beta)
- OPCML (opioid binding protein/cell adhesion molecule like)
- DOCK6 (dedicator of cytokinesis 6)
- ZHX3 (zinc fingers and homeoboxes 3)
- DENND5B (DENN domain containing 5B)
- CDK3 (cyclin dependent kinase 3)
- RRN3P1 (RRN3 pseudogene 1)
- PPP1R2C (PPP1R2 family member C)
- COMMD4 (COMM domain containing 4)
- ZNF532 (zinc finger protein 532)
- LY6G6C (lymphocyte antigen 6 family member G6C)
- LMF2 (lipase maturation factor 2)
- SERPINB5 (serpin family B member 5)
- LEF1 (lymphoid enhancer binding factor 1)
- OTUB2 (OTU deubiquitinase, ubiquitin aldehyde binding 2)
- ABCB9 (ATP binding cassette subfamily B member 9)
- DUSP7 (dual specificity phosphatase 7)
- CLUL1 (clusterin like 1)
- GPR68 (G protein-coupled receptor 68)
- ZBTB18 (zinc finger and BTB domain containing 18)
- GRM7 (glutamate metabotropic receptor 7)
- TEX261 (testis expressed 261)
- RAB6A (RAB6A, member RAS oncogene family)
- KPLCE (KPRP N-terminal and LCE C-terminal like protein)
- USP46 (ubiquitin specific peptidase 46)
- GLUL (glutamate-ammonia ligase)
- MAP2K2 (mitogen-activated protein kinase kinase 2)
- CLEC1A (C-type lectin domain family 1 member A)
- RBM17 (RNA binding motif protein 17)
- DIO2 (iodothyronine deiodinase 2)
- HOXA2 (homeobox A2)
- ADAMTS7 (ADAM metallopeptidase with thrombospondin type 1 motif 7)
- IKZF1 (IKAROS family zinc finger 1)
- WIZ (WIZ zinc finger)
- CCDC87 (coiled-coil domain containing 87)
- ZBTB48 (zinc finger and BTB domain containing 48)
- RBFOX1 (RNA binding fox-1 homolog 1)
- GAL (galanin and GMAP prepropeptide)
- SDC3 (syndecan 3)
- MIER2 (MIER family member 2)
- PPP1R14D (protein phosphatase 1 regulatory inhibitor subunit 14D)
- COX6A2 (cytochrome c oxidase subunit 6A2)
- ZNF750 (zinc finger protein 750)
- AKAP8L (A-kinase anchoring protein 8 like)
- ZNF473 (zinc finger protein 473)
- TUBA3C (tubulin alpha 3c)
- VPS37A (VPS37A subunit of ESCRT-I)
- RAB6B (RAB6B, member RAS oncogene family)
- NUP54 (nucleoporin 54)
- GGTLC1 (gamma-glutamyltransferase light chain 1)
- HGFAC (HGF activator)
- SYNJ2 (synaptojanin 2)
- COL6A1 (collagen type VI alpha 1 chain)
- GSTT4 (glutathione S-transferase theta 4)
- DUSP1 (dual specificity phosphatase 1)
- FGF13 (fibroblast growth factor 13)
- VPS13D (vacuolar protein sorting 13 homolog D)

Decreased expression (99):
KRT13, NECAP2, APPL1, VGF, DYSF, HP1BP3, RPL23AP32, GADD45G, TTLL1, CWF19L1, PLEKHO1, NDE1, PAIP2B, SRPX, MAFG, FAABTP, HSD17B1, ANO10, LOXL3, TRPV1, DMTN, TMEM121, ELP3, CD3D, B3GNT3,
N4BP3, RELB, INF2, OLFML2A, HOXB2, TRAIP, CBX7, BMP15, WDR25, GMEB1, FBXO2, P2RY1, PRSS50, LRIG1, RANGRF, BCKDHB, RHPN1-AS1, KLHL26, IDI2-AS1, TMC7, LRRC61, PRELID3A, ZNF665, DNAJA4, GRPR,
MBNL3, MICAL1, LAMP3, PLXNA3, ERCC6, RNF170, PIM2, PLD3, MICAL3, C10orf95, ADAM2, DNAJC28, MCC, CBY1, IFNGR2, ERN2, TMEM158, ADAM15, DOCK4, LYPD1, TDRD1, SLC35C1, KLHL21, CCDC9, VEGFB,
AMH, ELMO3, OPRPN, ZNF35, PLD2, TNS2, PRRG4, LIME1, KDM8, ZNF16, ABCC4, JMJD4, ITGA3, MBTD1, TRAPPC14, SCUBE2, PRDM14, CLN6, CGA, EXOC5, KCNK12, CACNA1H, QPCT, NPTX1
